Bietaserpine
Homo sapiens, Enrichr library LINCS L1000 Chem Pert Consensus Sigs

Set type: genes differentially expressed after treatment with a drug or compound
Resource: https://maayanlab.cloud/sigcom-lincs/#/Download

Up-regulated or higher (245):
OS9 ERGIC3 STATH INSM1 KRT23 PCK1 KIF1B FCGR2B CHN2 LTF ADM CFB TXNIP LIMS1 PFKFB3 MAFB NUPR1 TM4SF1 FXYD5 LY96 TCF4 MYL6B CFI COMT ELL2
FDPS VSIG4 CD86 VPS28 MAP3K5 SNAPC3 SLA C3 LDLRAD4 DAB2 ANPEP S100A9 TDO2 CHL1 NNMT GNAS RDX FCGR2C IPO13 APPBP2 PRR4 ITGBL1 ZC3H11A OPN3 GLUL
MTHFD2 MAGEA6 SMARCD2 SEC14L1 CALU ACSL4 SDC2 SPRY1 COQ8A PDGFRA RNASE1 BASP1 LAPTM4B BICC1 HLA-B CA12 TMT1A TWIST1 OSBPL10 NFKBIB HOXC6 ZFP36L2 JMJD6 ZMIZ1 COL11A1
TBC1D4 DEPP1 SLC2A5 ANKRD10 P4HTM SH3BP4 MANSC1 GGH MAGEA3 TNFSF4 EYA1 PGD SLC1A3 PRKCA PKM ETV1 AZGP1 SPRED2 C1RL ACSL1 ASXL2 LGR5 PRKCD MEIS2 F13A1
DPYD KCTD12 ENPP2 NRCAM FAP NPRL2 IRF4 TIMP3 FPR1 BATF ABCC3 PCOLCE CDK2AP1 NDFIP1 AHR AKT3 BMPR1B ITGB4 HSPA6 TMEM140 SERPINE2 SPP1 SMC1A IGFBP5 DDIT4
CNOT4 SERINC3 ROBO1 PRB1 BCAT1 SLCO2B1 EMC2 FCGR2A TRAPPC6A FZD6 KIF14 KCNN4 LOX CDK5R1 IRS2 SLPI COLEC12 FAM110B LMAN1 GRIA2 KRT10 TGFBI COL15A1 DOK5 SNED1
WBP2 LRIF1 RPRD2 MPV17 ODAM CD163 NCOA2 EMX2 COL10A1 COMP DUSP10 GRINA PNOC MKNK1 ALDH1A3 TNFRSF17 NPY VOPP1 TRAPPC3 SAP30 DIPK1A PRR16 ZBTB18 IL2RA OSBPL3
PIEZO2 LRIG1 PHOX2B CLEC11A CD4 AKR1C3 CD53 ATP6V0C PPL TLR4 SQLE MEIS1 NCALD EPHX1 IRAK3 DEPTOR TSPAN6 EIF4B HEATR1 GHR FKBP5 F5 HDAC9 PTX3 LRRC32
CSF2RB SOD2 CASP10 AGTR1 RNH1 AKR1C1 SHC1 SLC4A2 CXCL8 CCL13 ARPP19 AKR1C2 CDH11 ELK3 SPATS2L CHI3L1 RRS1 PMP22 FNDC3A ALDH3A1 PTGS2 PGGHG CD99 MUC16 MMD
LAMC1 HMGCS1 SCG2 RGS4 STX1A RASA1 TBXAS1 HIPK2 CALM3 IGFBP2 DOCK10 TRIB2 VCAM1 CD14 FOXG1 SSX1 HP MS4A4A TIMM9 SLC39A14

Down-regulated or lower (247):
ABCB1, ABCG2, ACKR1, ACTA1, ACTC1, ACTG2, ADAT1, ADGRE5, ADGRG6, ADIRF, ADRB2, AHSP, AKIRIN1, AKTIP, ALAS2, ALDH5A1, AMIGO2, ANKRD11, ANXA1, ANXA3, ARPC1B, ATF3, ATP1A2, BCAS1, BPHL,
CA2, CALCA, CARD10, CCDC85B, CCL5, CCN1, CCNB1, CCND2, CCNJ, CCT2, CD36, CDC20, CDC25B, CDH1, CEBPA, CELF1, CGA, CHEK2, CHRDL1, CITED2, CNN1, CNOT2, COL14A1, COL4A3, COL5A2,
CORO1A, COTL1, CREM, CRK, CTSW, CUL2, CUX1, CXADR, CXCL12, CYP2J2, CYP4B1, DBI, DDX3Y, DES, DIXDC1, DLD, DNMT1, DUSP5, E2F2, EBNA1BP2, EEF1A2, EEF1E1, EHBP1L1, EIF5A, EPB42,
EPHA3, ESR1, ESRP2, ETS1, ETS2, EZR, F2RL1, FBLN1, FEN1, FHOD3, FLNA, FOXE1, FRZB, GALNT12, GALNT6, GLTP, GNPTAB, GPM6A, GPM6B, GPR137B, GPRASP1, GTPBP8, GYPA, HBB, HEBP1,
HIRA, HMBS, HMGB3, HNRNPM, HOPX, HPGD, HSD17B6, HSPB8, ID1, IER2, IFI27, IFI6, IGF1, IL7R, IMPA2, INAVA, ISG15, ISG20L2, JCHAIN, JOSD1, JPT1, KCNJ16, KCNK1, KIF5C, KLF6,
KLHDC2, KRT13, KRT19, KRT20, LBH, LCK, LEFTY1, LGALS3, LPCAT1, LTBP1, MAN2A1, MAPK1, MARCKSL1, MATN2, MBP, METRN, MFHAS1, MICAL2, MMP2, MTCL1, MUC2, MX1, MYO1F, NAP1L2, NAV2,
NDN, NEFH, NETO2, NFATC3, NKG7, NQO2, NR4A2, NUAK1, NUP93, NUTF2, OAT, ODC1, OGN, OLFM1, OLFM4, ORM1, PARM1, PCLAF, PCP4, PFKL, PIGA, PIP4K2A, PLAC8, PLN, PNMA1,
POLG2, POSTN, PPOX, PPP1R13B, PPP2R5E, PRDX2, PRKCQ, PRODH, PROM1, PRR5, PTPN4, QPCT, RAB11FIP1, RADX, RASGRP1, RBPMS, REL, RGCC, RHOF, RIOK3, RNF128, RPS4Y1, RRM2, S100P, SELENBP1,
SELENOW, SEMA6A, SIK1, SKAP2, SLC24A3, SLC4A1, SLC6A8, SLC7A5, SMS, SNX7, SORD, SPINK1, SPINK4, STIMATE, STK10, STK26, TAGLN, TBL1X, TESK1, TFDP2, TFF3, TFRC, TIGAR, TMEM158, TMEM50B,
TMSB15A, TOR1A, TRAPPC2, TSPAN1, TSPYL5, TTC19, TTC39A, TUBB2A, TYRP1, UBE2G2, UBQLN2, UGP2, UPP1, USP6NL, VAMP1, VCL, VPS35, VTCN1, XK, YME1L1, ZNF331, ZWILCH
